BRD-K36198571_-666_HT29_6.0_h_10.0_um
Homo sapiens, Harmonizome dataset LINCS L1000 CMAP Signatures of Differentially Expressed Genes for Small Molecules

Set type: small molecule perturbation
Association: gene-small molecule associations by differential expression of gene following small molecule perturbation
Measurement: gene expression by L1000 assay

Increased expression (98):
PGK1, SOCS2, NTRK2, SQLE, SEC24D, HSPA6, ASPN, HMGCS1, MX1, SLC43A3, EGLN3, SFRP4, GLRX, DPYSL2, CYP51A1, INSIG1, ACKR3, CYB5R2, DNAJB9, JAG1, DDIT4, COMP, IL1R2, HERPUD1, GALNT6,
FADS1, COL11A1, MAN1A1, 1060P11.3, SDC4, FOSL1, KRT14, HSPA8, ADIRF, EIF2AK3, ADM, CPM, TCF4, DUSP6, GPM6B, PDGFRL, PHLDA1, H2BC8, NR4A1, SOX9, CCN5, KDM3A, KCNK1, BTG3, DHCR7,
TXNIP, CSRP2, NUCB2, TRD, SCD, PRELP, CTSK, ISG20, SLC2A3, THBS2, ALDOC, LARP6, COL10A1, IFI27, COXFA4L2, HSP90B1, FSCN1, NCF2, CPB1, DNAJB6, NIBAN1, RCBTB2, SLC5A3, SFN, PMP22,
CDH11, MAP7, LDLR, NLRP2, IL32, CXCL11, RAPGEF5, IDI1, PPP1R15A, DCN, TIMP3, CXCL10, MSMO1, PFKFB3, HSPA2, SLC2A1, BMP2, IRF7, FEZ1, CDKN1A, VEGFA, HMGCR, GAS6

Decreased expression (28):
AGT CCNA2 CCNF CDC25B CENPF F12 GATA2 GOLGA8A HMG20B KIF20A KRT7 NRIP1 OXTR PEBP1 PLAC8 PLK1 PTGS2 S100A11 S100A8 S100A9 SLC5A6 SORL1 SPTBN1 TACC3 TFPI
TNC TOR1A TPX2
